TSPAN17
Homo sapiens, CM4AI KOLF21J CRISPRi Gene Perturbation Atlas, Harmonizome

Up-regulated genes (187):
ETV7, H2BC4, CCDC78, TMEM190, NCAPH, MEGF8, ABI3BP, TWIST1, NPAP1, MRPL4, TSPAN1, PCDH8, KY, FGF6, SCN3A, NT5DC4, CD79B, SEC24D, CCNP, NYX, PGBD4, PRELP, LIN7A, GATA2, NAP1L5,
C15orf62, PIH1D2, FOXS1, CYB5A, RNF128, PCGF6, BLNK, GFAP, DOC2B, MINDY4B, RPS19BP1, GCKR, SCNN1G, GSG1, TBC1D26, PARVG, DRD3, LTK, SPDYC, LYG1, LOC124903372, ADAM20, CLDN34, MYO16, RASSF10,
KBTBD13, SLC22A6, DEFB108B, SPACA9, IRX5, RGS11, PCDHGA4, GBP6, KCND3, AHSG, CLEC19A, PRRT4, LY6G6D, ERMN, PCDHA11, PEBP4, OXTR, MOS, SPAG6, KLHL34, ZNF578, UNC93A, SIGLEC9, PADI4, MMS22L,
PROZ, LY6K, LILRB3, UNC45B, PNLDC1, KLLN, KCNK9, LAMP3, PADI3, PRH2, MS4A4E, TGM4, LRRK2, KPNA7, ZNF804B, PGLYRP1, CHCT1, WNT8B, CDX2, MZB1, GRM6, ARSB, IMPG1, CYP4B1, PTPN11,
NTN5, EIF1, DIO1, ONECUT3, NHLRC4, PLCXD3, ERRFI1, H2AC1, HKDC1, IL15RA, KCNC2, PLA2G2A, KLF4, DCAF10, CRYGB, FXYD3, GREM1, CD58, POM121L2, PAX7, SPMIP2, LRRC71, TAFA3, ZPLD1, TMEM233,
OR2AT4, TFEB, ZKSCAN8, GPR22, PAX8, SLC6A2, DMD, EPHA10, CARD16, SPINK14, TMEM236, RSPH10B2, TGFB3, IRF8, FSHR, INSM1, SLC35G6, ASB4, ARHGEF15, SERPINB8, GLT6D1, PLB1, TFEC, KLK12, WNT16,
NPIPB8, ASCL3, COX6A2, SYT13, CPLX4, SAMD5, KRABD1, GDF5, PCDHGA3, GOLGA8M, TLR1, CHRDL2, SPDYE2B, OR2A7, NMD3, ZSCAN5B, TBC1D28, AIFM3, SPINK7, MAPK15, RORC, CYP2J2, MRLN, IRF7, ARID4B,
RUFY4, TMSB15C, LCN15, CLCNKA, NPIPA6, GCOM1, LTBP2, DLL1, DDX53, FER1L6, CCDC90B, SAA4
